PTDSS2
Homo sapiens, CM4AI KOLF21J CRISPRi Gene Perturbation Atlas, Harmonizome

Up-regulated genes (220):
ADAM11, ADCY4, AFF2, AICDA, ALDOB, ALKBH4, AMER2, ANKMY1, AOC1, AREL1, ARSI, ASIC4, ASTL, ATOH7, BIN3, BTNL2, C20orf202, C3AR1, C4BPA, C9orf152, CACNB3, CALR, CARD6, CARD9, CATSPERZ,
CBR4, CCL27, CD244, CD320, CD5, CDH17, CFAP299, CFHR5, CHCHD5, CHRM4, CLEC4G, CMPK2, COX8C, CPT1C, CSGALNACT1, CTXND1, CWC27, DCBLD2, DDAH1, DDX25, DNAH12, DNAJC5B, DPPA3, DRD3, DTHD1,
DVL2, EIF5A, ELMOD1, ENTHD1, EOMES, EPHA10, ESPNL, EXTL1, FABP1, FAH, FAM81B, FAM9B, FAM9C, FCAR, FFAR4, FGF21, FIGLA, FUT6, FZD1, GABRD, GALNT5, GASK1B, GP1BB, GPHN, GPRIN1,
GREP1, H2BK1, H4C12, HES7, HKDC1, HLCS, HLF, HMGCS2, HSD11B1, IFT74, IGF2, IL16, IL1B, IP6K2, IRF5, ISX, ITGAL, JMJD7, KCNK9, KLF1, LAT, LCN12, LEP, LGALS14, LILRB3,
LIPJ, LOC122526780, LOC124903317, LRP1B, LRRC73, LYSET, MAGEA10, MAGEF1, MANSC1, MAP3K7, MCCD1, MCHR2, MEIG1, MEIOSIN, MEOX1, MINDY4B, MKKS, MRPL28, MS4A3, MS4A6E, MSTO1, MSX1, MT1E, MT2A, MUC5B,
MUC6, MYL4, N4BP2L1, NAPSA, NGB, NLRP10, NOX1, NPTX1, NR5A1, OLFM4, OR2A1, OR2A25, OR2AG1, OR52A5, OR8A1, ORM2, OTUD7A, PAX7, PCDHGA2, PDE7B, PDILT, PDLIM4, PEAR1, PGR, PITX3,
PKP1, PLPP4, PMP2, PNISR, POLR1G, POU3F3, PPBP, PPP1R14D, PPP1R1B, PRAM1, PRH1, PSD3, PSG7, PSG8, QRFP, RAMP1, REG1A, RHPN1, RIMS1, RSPH4A, S100A5, SAMD7, SASH1, SCRT1, SDR42E2,
SEC61A1, SEPTIN12, SEPTIN14, SERPINA10, SGPP2, SIGLEC15, SIGLECL1, SLC13A5, SMIM11, SMIM17, SPX, SYCP2, TAF9, TEDC1, TEX13C, TEX36, TEX53, THADA, THEM5, TM4SF1, TMEM238, TNFRSF10C, TNFRSF18, TOMM6, TPD52L3,
TRHR, TRIM55, TRIM7, TRIM74, TTC22, TTLL8, UCKL1, UPK3BL2, VAX2, VIT, VPS50, WNT11, YPEL4, ZCCHC12, ZNF407, ZNF473, ZNF503, ZNF648, ZNF683, ZNRD2
